Set: CHEK1 KD human GSE54268 sample 692
Species: Homo sapiens
Database: Enrichr library Gene Perturbations from GEO
Study: GSE54268
Set type: genes differentially expressed after knockdown, knockout, mutation or overexpression of the named gene
Resource: http://www.ncbi.nlm.nih.gov/geo/

Up-regulated or higher (192):
SNAR-A1, SNCA, TRNP1, AXL, DLL1, FOXD1, GSDME, LOC649330, SACK1D, TMEM156, SLFN11, SRPX, SLC2A6, NUP107, FKBP11, EHD4, SLC35E3, WNT7A, TUBB6, FEZ1, CEP15, SSR3, ARHGEF3, ZNF860, B3GNT5,
CTNNAL1, SNORD96A, VRK2, PRSS3, THBS1, UAP1, NXT1, CYP27B1, HAS3, MAMDC2, CSRP2, FJX1, FAT2, AURKA, BCAS2, TNFRSF6B, CCNH, TPST1, SLC25A13, COL17A1, SNAI2, NECTIN3, CCDC86, DKK3, NLRP3,
CCN1, SLC31A2, KRT6A, GTF2H2, FLI1, SOCS2, MT1X, AK6, SLC35G2, SH2B3, TUBA3D, PRSS23, S100A2, LYAR, KRT6B, IL1B, TPST2, CARD10, SOX7, RPS6KA4, SPARC, DPYSL3, BCAT1, FERMT1, HMGA2,
CYCSP52, FOSL1, MIR646HG, LIMA1, CDKN2A, IL13RA2, ETS1, PBDC1, KRT5, SLC26A2, RTTN, FKBP5, RIN2, CNTNAP2, PCSK9, MAOA, CTSC, HNRNPCL2, ADISSP, ARHGEF35, GADD45A, PLAU, CENPW, LPAR1, IRF6,
IGFL1, PLCH2, TBC1D2, SFTA1P, STMN3, GSTT1, RAB38, RGS2, DNTTIP2, MT1G, ACTG1P4, SERPINB2, POLR3F, CKAP2L, SLC1A3, SNRPB2, CCN6, HS3ST2, NXN, THY1, LPXN, NRCAM, IGFBP7, DCBLD2, SYK,
TCEAL9, TPM3P9, AFAP1L2, MIR574, GJA1, IL24, MAP3K7CL, HCLS1, SERPINE1, TRAM2, GPR87, XRN2, CIBAR1, CCND2, CDC20, RPS7, SPHK1, RFTN1, GNA15, TFPI2, EXOSC3, IL1A, ANP32A, FBN2, ARTN,
CSF3, RPS23, TMEM126A, EXOSC8, TSPAN5, BAG2, FAM167A, IFITM3, DKK1, SNORD57, TIPIN, KRT14, TPX2, CYGB, AKAP12, ERAP2, MTSS1, FST, MTAP, KRT6C, KCTD12, DUSP5, ZBED2, DKC1, CSTF2,
ARHGAP22, MARCHF4, NIBAN1, FGFBP1, NOP56, TRMT6, BORA, SLC5A8, CTNNBL1, MCL1, F2RL1, DSN1, SNORD17, PROCR, ARHGDIB, MMP1, GSPT2

Down-regulated or lower (408):
GDPD3, NMB, TLR1, GCNT3, MUC1, ETFB, SOX4, SDCBP, NCCRP1, DBNDD1, NDUFA3, SLPI, AKR1B1, SLC38A2, PTK6, CALB2, ITGB2, HBP1, ZC3H12A, PKM, CLIC3, DIO2, FAM234A, MANSC1, VSIG10L,
BSPRY, S100A7, ARID5B, SCOC, CXCL8, CYP24A1, KIF13B, ANGPT1, LGALS7B, FBP1, GPNMB, NME3, RARRES1, RAB26, IL17C, BHLHE40, TEAD2, ANKRD22, ARK2C, MARCKSL1, SPRR1A, PTOV1, XIST, CEBPB, SMIM19,
RNASET2, ABCC2, BCL6, GABRE, SNCAIP, CFD, CYP1A1, TMEM125, S100P, LOC644936, ARHGAP32, CPVL, TRIM2, PADI4, GNE, CTSD, CHD9, SOD2, E2F2, LCN2, YPEL5, GPX2, LAGE3, CLDN8, H2AC19,
IRF2BPL, AKR1B10, GSE1, MSRB1, TRAPPC6A, AZGP1, FBXL16, YPEL3, C1QTNF1, FTL, RBM47, CELSR3, HOXA5, CLN3, EXT1, H1-2, RGCC, ALDH3A1, CDC42EP4, COXFA4L3, MLLT11, CLCF1, CYP1B1, DECR1, CD70,
PCOLCE2, SMIM14, SHROOM3, SPOCK1, CHURC1, VGF, NQO1, CLCN7, ELL3, IGIP, CHCHD10, TTYH3, MVP, RHBDD2, SCARNA9, TNFRSF21, ABCC3, C5orf46, MFSD1, GLRB, MYLIP, ATP6V0E2, EMP3, PROM2, CNFN,
ALDH3A2, RHBDF1, HSBP1, NUCB1, TNFAIP2, VASN, MFGE8, TMEM134, ZFPM1, PINK1, CA2, RNA18S5, SLC6A14, ZFP90, RPL28, ECHDC3, NRBP2, TMC4, MBOAT7, ACOX2, RRM2B, KLK5, HTATIP2, PLAAT3, CITED2,
ACAA2, IFNGR1, SEL1L3, NPEPL1, SERPINB4, CYBRD1, TMEM205, FTH1P3, MGP, SNORA12, MSRB2, LAPTM4B, PCED1B, CTSO, SLC11A2, PCSK5, PLCXD3, TP53INP1, BRI3, AGR2, OSGIN2, BHLHE41, DDIT4L, TIMP2, IL6,
CREG1, CAMK2G, IRX3, SERPINA3, NOX5, PAPPA, SPTSSA, ANPEP, CST6, KRT80, CXADR, SLC16A4, LYPD3, BAIAP2L2, S100A4, PITX1, CYB5A, IDH1, BGN, RNF44, TRAP1, ADGRF1, SIX5, EPHX1, TST,
TXNIP, ANKRD33, AKR1B15, TCN1, CDH2, DENND11, MAFB, DPP7, EVPL, UBR5, GLRX, ELF3, NME4, SYNE4, F12, DECR2, PLXDC2, TMEM45A, TYMP, ETFDH, CD14, NUP210, GLB1L2, GBP2, TMC6,
SLC16A5, SLC25A37, CTXN1, TRIB2, RAP1GAP, S100A8, MAP1LC3B, CTSH, TMEM139, SERPINE2, SLC35E2B, ZNF428, ACKR3, NAT14, GABARAPL1, LCP1, PLAC8, TCTN1, PGD, SH3PXD2B, CEACAM6, PI3, FABP4, ABCB6, DNAL4,
ECH1, QPCT, PLOD1, HMGCS2, HOXA9, CRABP2, GCHFR, KLHL24, MSLN, SLC67A1, NAMPT, ITM2C, NUPR1, TMT1A, AKR1C3, LOX, WNT5A, LY6E, ALDH5A1, APRT, SQSTM1, ACSL1, PNLIPRP3, KRTCAP3, RRAS,
CXXC5, PTMS, KRT15, SRGN, BTG1, FGF2, SPRR1B, NINJ1, BNIP3L, SLC33A2, TNS3, RAB40B, GLS, LXN, CREBRF, ATP6V1B1, NHERF1, SEMA6A, NICN1, UBE2D4, PAM, AIF1L, TNC, OXR1, NOTCH3,
EPHX4, LRP3, RNF24, COX7A1, NCOA7, CSGALNACT1, PIR, VCAN, IRX5, BAMBI, WFDC2, ASS1, ARL14, CA9, CCL20, CHST15, CYP4X1, CYP26B1, TNFSF9, SAT1, CLCA2, PDK4, MALL, LOC93622, CPA4,
SLITRK6, IGFBP3, CKLF, CBLB, SNORD13, MXD4, SCPEP1, TMEM219, CRIP1, PDZK1IP1, RDH10, DENND2D, MGST2, GDF15, PCMTD1, TMEM187, KYNU, EPDR1, LPL, PSCA, S100A9, CCNG2, PFKFB4, KRT24, HES4,
FOXQ1, ERVMER34-1, SEMA3C, TBL1X, ROS1, NIPSNAP1, GSTK1, IDH2, ATP1B1, ATP5MK, PLPP2, RERG, TMEM106B, CEACAM1, IMPA2, STC1, BCL3, FBXO32, COL8A1, ATP6AP1, PTGS2, CYBA, NR4A2, AKR1C4, H2AJ,
CLDN1, ATP6V0D1, DSC2, MIR100HG, HSPA1B, LEMD1, FXYD3, STC2, WIPI1, HS6ST2, TENT5A, CD163L1, ATOSA, SCG5, FTH1, AKR1C2, CSTB, HOXA10, MYEOV, LIMCH1, P3H2, MAPK3, CFB, POGLUT3, BCKDHA,
PLAAT4, TM7SF2, DEFB1, TNFRSF11B, COBL, TSKU, TMEM42, SLC44A3
